Organism: Homo sapiens
Source: Harmonizome dataset NIBR DRUG-seq U2OS MoA Box Gene Expression Profiles
Set type: drug perturbation
Association: gene-drug perturbation associations by differential expression of gene following drug perturbation
Measurement: gene expression by RNA-seq

Increased expression (3):
RPS4X, RPLP2, LSM7

Set: BC-08-RC39_10uM
Dose=10uM, [(2R)-1-methyl-1-(2-phenylethyl)pyrrolidin-1-ium-2-yl]methyl 2-hydroxy-2,2-diphenylacetate, CHRM3 antagonist targeting CHRM3 (Novartis, 11418978)
Link: https://pubchem.ncbi.nlm.nih.gov/compound/11418978
